CPC006 OV7 6H-BRD-K92317137-10.0
Homo sapiens, Enrichr library LINCS L1000 Chem Pert

Set type: genes differentially expressed after treatment with a drug or compound
Resource: https://clue.io/

Up-regulated or higher (126):
AAK1 ABCD3 ADAMTS7 ADARB1 AK2 AKAP8L AKAP9 ANKRD36BP2 ANO10 APOE APOOL APPBP2 AQP1 ARHGAP33 ARHGAP35 ARL6IP1 ATG4B ATP11A ATP1A1 ATP2B3 ATP5MJ AURKA BBX BCLAF1 BIN2
BRWD1 BSPRY BTN2A2 C11orf71 C1QA C3AR1 C5 CALU CCDC59 CCR9 CD44 CDKN1C CEP104 CEP72 CHERP CHMP6 CIAO3 CLEC16A COPZ2 CORO1A CTSG CYLD DICER1 DNAAF2 DNTTIP2
DSN1 DTNA DUSP5 DYNC1LI1 EIF4B ELF5 EN1 FGA FOXC2 GABRG2 GLP2R GPR107 GPR22 GTF2E2 HAVCR1 HDGFL3 HEMK1 HNF4G HOXB8 HSP90B1 HSPH1 HYMAI IGFBP1 IGFBP2 IGHM
IL13RA1 IPO13 IQCH ITCH ITM2B KIF18B KLHL21 KRT12 LAP3 MAGEB2 MAOA MAOB MTERF3 NABP1 NOS3 NPAS1 NPTN NPTX1 NREP NRIP2 NRIP3 NUP93 ODR4 P4HA2 PDIA6
PHGDH PKLR PPCDC PPP2R5C PRCP PTK2B PTPRC PTPRF REG1CP RETREG2 RGS10 SLC30A3 SMYD3 STX1A SUB1 SUV39H1 TADA3 TAF4 TBC1D9 TMEM97 UBE3B UBQLN2 UTP14A ZFAND5 ZNF10
ZNF586

Down-regulated or lower (46):
- AGTR2 (angiotensin II receptor type 2)
- AHR (aryl hydrocarbon receptor)
- AIMP2 (aminoacyl tRNA synthetase complex interacting multifunctional protein 2)
- ALDH3B1 (aldehyde dehydrogenase 3 family member B1)
- AMACR (alpha-methylacyl-CoA racemase)
- AP1M2 (adaptor related protein complex 1 subunit mu 2)
- ASB4 (ankyrin repeat and SOCS box containing 4)
- ATG5 (autophagy related 5)
- AZI2 (5-azacytidine induced 2)
- BCAT2 (branched chain amino acid transaminase 2)
- BHLHE40 (basic helix-loop-helix family member e40)
- CAPNS1 (calpain small subunit 1)
- CAPRIN1 (cell cycle associated protein 1)
- CASKIN2 (CASK interacting protein 2)
- CD4 (CD4 molecule)
- CEBPE (CCAAT enhancer binding protein epsilon)
- CENPM (centromere protein M)
- CHST10 (carbohydrate sulfotransferase 10)
- CMAS (cytidine monophosphate N-acetylneuraminic acid synthetase)
- CMKLR1 (chemerin chemokine-like receptor 1)
- COL8A1 (collagen type VIII alpha 1 chain)
- COPB2 (coat protein complex I subunit beta 2)
- CUL4B (cullin 4B)
- DHX9 (DExH-box helicase 9)
- DNPH1 (2'-deoxynucleoside 5'-phosphate N-hydrolase 1)
- DOCK6 (dedicator of cytokinesis 6)
- EPHA3 (EPH receptor A3)
- GNG11 (G protein subunit gamma 11)
- GOSR2 (golgi SNAP receptor complex member 2)
- GPC4 (glypican 4)
- HESX1 (HESX homeobox 1)
- HHEX (hematopoietically expressed homeobox)
- IGF2BP2 (insulin like growth factor 2 mRNA binding protein 2)
- INPP1 (inositol polyphosphate-1-phosphatase)
- KRT19P2 (keratin 19 pseudogene 2)
- LPGAT1 (lysophosphatidylglycerol acyltransferase 1)
- MVB12B (multivesicular body subunit 12B)
- NR3C1 (nuclear receptor subfamily 3 group C member 1)
- PGGHG (protein-glucosylgalactosylhydroxylysine glucosidase)
- PPP1R15A (protein phosphatase 1 regulatory subunit 15A)
- PPP2R5D (protein phosphatase 2 regulatory subunit B'delta)
- PWP1 (PWP1 homolog, endonuclein)
- TSPAN3 (tetraspanin 3)
- ZNF821 (zinc finger protein 821)
- ZNF83 (zinc finger protein 83)
- ZNF862 (zinc finger protein 862)
